Gene set: SCNN1A knockdown 96h HT29
Species: Homo sapiens
Database: Enrichr library L1000 Kinase and GPCR Perturbations
Set type: genes differentially expressed after knockdown, knockout, mutation or overexpression of the named gene
Resource: https://clue.io/

Up-regulated or higher (300):
IGLV6-57, PNLIP, MED23, SLC15A1, WNK1, TRIM48, FN3K, EPHA3, B3GALT5, TRPM1, ZNF208, CARD10, TBX1, POLR3B, BLZF1, ATPAF2, GPR63, KCND3, ATP1B2, PKDREJ, PKD2L2, CUL9, SLC4A10, PCDHA5, CELA2A,
PRKCG, PKIG, NR1H2, MYLK, TTC22, MAU2, YJU2, FOXN3-AS2, RYR2, FAAP100, CERK, TREH, LRRC1, ASB4, P2RY6, SAFB2, MEF2C, KCNH1, AKAP8L, PCDHB8, GRIN2C, SIK2, FLJ11292, ZPR1P1, UBXN1,
RO60, ABCD4, CIITA, DNPH1, TRIP11, ABCA12, HERC2P3, ELL, STXBP2, SEC24B, EYA3, NAA40, SLC45A2, RBPJL, ARHGEF10L, ZNF318, TBX6, PRDM16, TBC1D2B, ADCYAP1, ZBED4, NEURL1, CACNG1, MTRF1L, TRBV10-2,
LINC00652, ICOSLG, PMAIP1, GUCY2F, PCDHA9, USP29, BMP8A, GGA2, ZNF174, CDKL5, MYO5A, SAFB, ZNF473, ADGRE5, LRP2BP, GPR50, POMT2, CELA3B, UBXN8, MAP2K5, AOC4P, GALNT8, FGF22, CEP162, ZIC4,
CFAP43, LOC100130741, ZP2, CLPS, MC1R, C8orf44, PCDHB1, IZUMO4, ALX4, TIPARP, CRHR2, LLPH, FSCN2, IBTK, ADCY9, NEU3, BECN1, UBE3B, HES2, UTF1, BBS9, RAP1GAP, B3GALT1, GH2, ESRRA,
ITFG2, ARHGEF4, MSH3, VPS45, GRIP2, ZNF589, ZNF384, SNRNP35, CT62, PIWIL1, SMAD5-AS1, ZNF442, WNT8B, PI4KB, POLRMT, VARS1, SLC13A3, TEX41, SIKE1, IL23A, H2AC15, JMJD6, TACR1, TEX264, EFR3B,
DOC2B, IKZF1, SUPT7L, KRTAP2-4, ACAD10, DCT, STIMATE, DNAJC28, ALOXE3, TMEM40, APBB2, NGDN, ITSN2, RBM26, GYPE, OXLD1, CTRB2, INTS3, SLCO1A2, TEDAR, ZNF668, PTH1R, PCDH11Y, OGFOD2, PLA2G2E,
ERBB3, THAP3, ZKSCAN5, CANT1, TEX28, C14ORF56, ASMT, ADRA1A, GPR45, GNAT1, ELAC2, RFNG, TARBP2, CSNK1E, KCNH6, CCDC40, RPP38, SEMA4G, TRAPPC3, CCDC92, CELA2B, PNLIPRP1, SPIN2A, UNC13A, PRDM10,
EBNA1BP2, ZNF8, ZHX3, OR12D2, PTK2B, LINC01565, OPA3, DYNC2I1, PCDHGA11, NR2C1, CSHL1, CYP2U1, CDK20, KIAA1654, TSR1, EVI5, GALE, HTR1A, PDX1, PRLH, WNT2B, RPS23, SGCD, SIGLEC6, PGLYRP4,
FLJ13224, EPS8L1, TCEAL4, DST, ZFTRAF1, NUDT18, B4GALT7, ANKS1B, PRDM9, INPP5B, KIF17, GAD2, SESN1, CACNA1B, QTGAL, ADCY8, GFRA1, NRIP2, LOC399904, REG1CP, LINC00328, CRYBB1, PKLR, B3GNT4, RAPGEF3,
RUNDC3A, TECTA, TTLL5, ZNF133, AMDHD2, DOP1A, STAP2, RNF2, IQSEC2, RREB1, PLOD3, SLC4A8, GPR153, EMX1, STK10, TCP11, OPRD1, BNIP1, WASHC5, NHERF4, ARHGEF15, SLC66A1, HEXA, MAGEL2, AKIRIN2-AS1,
OR3A2, CNDP2, ANKEF1, RORB, KCNK10, SMIM14, EPN2, ZFHX2, RPS2P45, H2BC3, STK25, GDNF, STARD8, PPY, VIPR2, RPL39, AP5S1, MRPS10, KRTAP4-7, STEAP1B, CPA2, C2CD5, G6PC2, CEP290, ELOVL6

Down-regulated or lower (300):
LSM14B, KIF11, CRYGB, AQR, IL1RAPL2, NDUFAF5, TMPRSS2, CLSTN1, PTPRJ, PPIL2, RPL29, POLR2I, ACVR1B, HS3ST3B1, RPL37, ULK4, POLR1E, MPL, NADK, HOXA2, RPS24, OR1F2P, SLC1A7, RAVER2, ACAT2,
YAF2, RPS27, SMYD5, SRC, HPRT1, FGF16, SS18, OR2B2, RPS18, PXN, RRP8, ANXA11, ZCWPW1, TMEM222, LARP4B, PTPN21, GLP2R, ABI2, KIAA0509, ZSWIM1, HS6ST1, KLHL36, AFDN, PCBP3, TAAR2,
KCNQ3, KCNG1, EMC1, LYPLA2P1, DFFB, NIPAL2, KLF12, GJA9, GP5, MYCBP, RPS10, MASP1, GFPT1, ACTG1, COL19A1, UBC, NFKBIB, EIF4G2, CINP, BIRC5, PRPF31, HRH4, RPS13, NDUFA2, CALCR,
CHEK2, ACTR2, CHEK1, LOXL1, SMAD9, ZNF821, EEF1AKMT2, RPL21, SMNDC1, CEACAM3, ELOA2, SUMO2, MOCS3, KIF2C, RPS29, ZNF419, LOC100093698, TAS2R7, GNPDA1, MAGEB4, NTN1, PSMA1, GPR25, TJP1, POLR2L,
ACTB, TNK1, PRKAG2, SLC2A4, ZNF343, RRAGA, ASIC4, GNB5, SLC11A2, MRPS16, RPL3, ATP9B, PAK4, GRIK3, SPRYD7, RPP30, TGOLN2, SPDEF, TMEM50A, GLRA1, MC5R, EZH2, MBOAT7, GNAS, CRYBA1,
DPH2, RPS12, UBE2D1, BLMH, ERAP1, MSR1, GGA3, SLC35C1, CGGBP1, RPL24, ERBB2, KIR2DS5, HYDIN, OIP5, EPB41L4A, CDC45, MCM3, GTF2A2, DDX51, DKC1, IFNA4, DNAH2, GNAT3, PSKH1, TRIO,
SRSF1, DHODH, NUP188, U2AF2, CREB1, SPTLC2, PURG, ARFGAP2, MBD2, TADA3, GNRH1, DNAJC9, PCYT1A, XPO1, VAPB, ALDOA, GPR32, DCAF17, RERE, RBBP9, GCGR, MEX3D, KRT37, MTNR1A, C1orf159,
GUCA1B, TBC1D29P, ILF3, CD82, FANCC, TPT1, HOXB9, NPAP1, TEF, MASP2, RPL32, AURKA, HLCS, OPRL1, TRAIP, FAM204A, MTMR1, OR1A2, EXOSC4, FAM149B1, PHF2, ANP32A, FAU, NOL6, MARCHF6,
XIAP, RPA1, RPL41, GAPDH, ARHGAP1, NUP85, RPLP0, ADD1, RPLP1, RPL12, MIA2, DGCR2, LY6G6E, PIGO, SPR, AKT2, BET1L, MIOS, ICMT, WDTC1, WDR48, MPZL1, SLC24A2, SNX13, KIR2DS3,
TFDP1, UBE2D4, VENTXP1, RPL7A, SLC6A2, RPL23A, IGKV1D-8, SACM1L, GATA2, CENPC, RPL30, SAMD4B, EGFR, RPL9, FAM182B, HAUS5, CDK1, RPL19, ANXA7, RHOA, KIF22, PARD6B, AURKB, TOMM70, RPL22,
UNC5B, SCCPDH, FZD7, IL10, SLC25A40, GP6, ANKHD1, PADI4, DHX34, CENPO, PRDM5, DTX2P1-UPK3BP1-PMS2P11, PLA2G15, ST8SIA2, NDUFB6, BMP10, GABPB1, HR44, CAMKK2, RPS4X, OPRM1, SLC6A5, DOCK5, EEF1G, UBE2C,
STEAP4, CABP5, WDR76, PPIA, MAPK4, SEC14L3, PDHX, CALM2, IFNA21, KCTD2, PSIP1, ADAM20, WNT6, OTUD7B, RPL13, LINC01587, OR7E19P, ARSD, MBL2, EEF1A1, PHB1, REEP5, MS4A2, LGALS13, CASP2
